CPC006 EFO27 6H-BRD-K53903639-80.0
Homo sapiens, Enrichr library LINCS L1000 Chem Pert

Set type: genes differentially expressed after treatment with a drug or compound
Resource: https://clue.io/

Up-regulated or higher (91):
- CCNA2 (cyclin A2)
- CASR (calcium sensing receptor)
- PTPN21 (protein tyrosine phosphatase non-receptor type 21)
- CCL27 (C-C motif chemokine ligand 27)
- ATP6V0A1 (ATPase H+ transporting V0 subunit a1)
- ADGRE5 (adhesion G protein-coupled receptor E5)
- IDUA (alpha-L-iduronidase)
- EID1 (EP300 interacting inhibitor of differentiation 1)
- AFF1 (ALF transcription elongation factor 1)
- NR1H2 (nuclear receptor subfamily 1 group H member 2)
- EPB41L1 (erythrocyte membrane protein band 4.1 like 1)
- ANXA2P2 (annexin A2 pseudogene 2)
- DPT (dermatopontin)
- ZSCAN18 (zinc finger and SCAN domain containing 18)
- ADAM17 (ADAM metallopeptidase domain 17)
- DCAF15 (DDB1 and CUL4 associated factor 15)
- BBIP1 (BBSome interacting protein 1)
- BABAM2 (BRISC and BRCA1 A complex member 2)
- TBC1D1 (TBC1 domain family member 1)
- ARHGEF6 (Rac/Cdc42 guanine nucleotide exchange factor 6)
- CLN3 (CLN3 lysosomal/endosomal transmembrane protein, battenin)
- CHD7 (chromodomain helicase DNA binding protein 7)
- CD3E (CD3 epsilon subunit of T-cell receptor complex)
- FZR1 (fizzy and cell division cycle 20 related 1)
- NPAS2 (neuronal PAS domain protein 2)
- TBC1D31 (TBC1 domain family member 31)
- IMPG1 (interphotoreceptor matrix proteoglycan 1)
- ARHGAP22 (Rho GTPase activating protein 22)
- AURKA (aurora kinase A)
- TM4SF1 (transmembrane 4 L six family member 1)
- LHX1 (LIM homeobox 1)
- CYLD (CYLD lysine 63 deubiquitinase)
- DNAH3 (dynein axonemal heavy chain 3)
- IGFBP1 (insulin like growth factor binding protein 1)
- NR4A3 (nuclear receptor subfamily 4 group A member 3)
- DCAF6 (DDB1 and CUL4 associated factor 6)
- TAF6 (TATA-box binding protein associated factor 6)
- PWP1 (PWP1 homolog, endonuclein)
- EAF2 (ELL associated factor 2)
- TCF3 (transcription factor 3)
- ARHGAP26 (Rho GTPase activating protein 26)
- NR0B1 (nuclear receptor subfamily 0 group B member 1)
- ASGR2 (asialoglycoprotein receptor 2)
- CREB1 (cAMP responsive element binding protein 1)
- IL22RA1 (interleukin 22 receptor subunit alpha 1)
- PLS1 (plastin 1)
- HDGFL3 (HDGF like 3)
- CD40 (CD40 molecule)
- FTSJ1 (FtsJ RNA 2'-O-methyltransferase 1)
- CPNE6 (copine 6)
- HGD (homogentisate 1,2-dioxygenase)
- PHC1 (polyhomeotic homolog 1)
- ABCA6 (ATP binding cassette subfamily A member 6)
- TRIB3 (tribbles pseudokinase 3)
- GINS3 (GINS complex subunit 3)
- NR0B2 (nuclear receptor subfamily 0 group B member 2)
- IL13RA1 (interleukin 13 receptor subunit alpha 1)
- ERG28 (ergosterol biosynthesis 28 homolog)
- CA4 (carbonic anhydrase 4)
- TMED10 (transmembrane p24 trafficking protein 10)
- ADCK2 (aarF domain containing kinase 2)
- TM4SF4 (transmembrane 4 L six family member 4)
- NRG1 (neuregulin 1)
- TAF1D (TATA-box binding protein associated factor, RNA polymerase I subunit D)
- PPP1CA (protein phosphatase 1 catalytic subunit alpha)
- HDAC6 (histone deacetylase 6)
- POGLUT2 (protein O-glucosyltransferase 2)
- CLCNKB (chloride voltage-gated channel Kb)
- ATIC (5-aminoimidazole-4-carboxamide ribonucleotide formyltransferase/IMP cyclohydrolase)
- ZNF468 (zinc finger protein 468)
- ABCA5 (ATP binding cassette subfamily A member 5)
- NRXN3 (neurexin 3)
- IL12A (interleukin 12A)
- HUS1 (HUS1 checkpoint clamp component)
- CDKL3 (cyclin dependent kinase like 3)
- APAF1 (apoptotic peptidase activating factor 1)
- CAPN9 (calpain 9)
- CASS4 (Cas scaffold protein family member 4)
- TEDC2 (tubulin epsilon and delta complex 2)
- GFAP (glial fibrillary acidic protein)
- LAMB4 (laminin subunit beta 4)
- DTX2 (deltex E3 ubiquitin ligase 2)
- ARHGAP19 (Rho GTPase activating protein 19)
- PTPRC (protein tyrosine phosphatase receptor type C)
- CASKIN2 (CASK interacting protein 2)
- KLHL11 (kelch like family member 11)
- ITGA2 (integrin subunit alpha 2)
- CCL4 (C-C motif chemokine ligand 4)
- FAM120A (family with sequence similarity 120 member A)
- IGFBP2 (insulin like growth factor binding protein 2)
- CCHCR1 (coiled-coil alpha-helical rod protein 1)

Down-regulated or lower (44):
- ACTB (actin beta)
- C11orf71 (chromosome 11 open reading frame 71)
- STAT3 (signal transducer and activator of transcription 3)
- SKIC2 (SKI2 subunit of superkiller complex)
- CTSE (cathepsin E)
- PIK3R3 (phosphoinositide-3-kinase regulatory subunit 3)
- SPEN (spen family transcriptional repressor)
- ATP2B2 (ATPase plasma membrane Ca2+ transporting 2)
- ZYX (zyxin)
- JPT2 (Jupiter microtubule associated homolog 2)
- CCDC59 (coiled-coil domain containing 59)
- LMX1B (LIM homeobox transcription factor 1 beta)
- EPHA4 (EPH receptor A4)
- GAA (alpha glucosidase)
- ZSCAN16 (zinc finger and SCAN domain containing 16)
- CDK10 (cyclin dependent kinase 10)
- SLC30A10 (solute carrier family 30 member 10)
- CRYZ (crystallin zeta)
- MLEC (malectin)
- PRCP (prolylcarboxypeptidase)
- RFX5 (regulatory factor X5)
- ZNHIT2 (zinc finger HIT-type containing 2)
- OXA1L (OXA1L mitochondrial inner membrane insertase)
- BAD (BCL2 associated agonist of cell death)
- NPRL2 (NPR2 like, GATOR1 complex subunit)
- TNFSF13 (TNF superfamily member 13)
- ZSCAN12 (zinc finger and SCAN domain containing 12)
- FMO2 (flavin containing dimethylaniline monoxygenase 2)
- APEH (acylaminoacyl-peptide hydrolase)
- ADAM11 (ADAM metallopeptidase domain 11)
- KIF2C (kinesin family member 2C)
- AHSP (alpha hemoglobin stabilizing protein)
- DCTN1 (dynactin subunit 1)
- EED (embryonic ectoderm development)
- ZZEF1 (zinc finger ZZ-type and EF-hand domain containing 1)
- HRC (histidine rich calcium binding protein)
- PTK2B (protein tyrosine kinase 2 beta)
- JADE2 (jade family PHD finger 2)
- RIMS2 (regulating synaptic membrane exocytosis 2)
- PLSCR4 (phospholipid scramblase 4)
- IGFBP3 (insulin like growth factor binding protein 3)
- RAB11FIP2 (RAB11 family interacting protein 2)
- DNAJC7 (DnaJ heat shock protein family (Hsp40) member C7)
- CYP2R1 (cytochrome P450 family 2 subfamily R member 1)
